# LJP009 HEPG2 24H-GSK-2334470-3.33

Organism: Homo sapiens
Source: Enrichr library LINCS L1000 Chem Pert
Set type: genes differentially expressed after treatment with a drug or compound
Resource: https://clue.io/

Up-regulated or higher (47):
ACSL5, ADGRE5, AQP3, BAG2, BCHE, CEACAM5, CHPT1, CLDN10, CLGN, CST1, DNAJC12, DUSP6, FCGBP, ICAM2, IL6R, IL6ST, ITGB5, LAPTM4B, LCN2, MAGEA3, MAGEA6, MEIS1, MMP7, MSX1, NT5E,
OAS1, PLAC8, PLAT, PRKAR2B, PROM1, PRSS2, QPCT, R3HDM4, RGS1, S100P, SEL1L3, SERPINB6, SLC7A1, SLC7A11, SNHG32, SORD, TCIM, TFF1, TFPI, TNFRSF11B, TNFRSF21, TSC22D1

Down-regulated or lower (52):
- IGFBP7 (insulin like growth factor binding protein 7)
- COL11A1 (collagen type XI alpha 1 chain)
- AZGP1 (alpha-2-glycoprotein 1, zinc-binding)
- HLA-DRA (major histocompatibility complex, class II, DR alpha)
- HTRA1 (HtrA serine peptidase 1)
- DKK3 (dickkopf Wnt signaling pathway inhibitor 3)
- STAR (steroidogenic acute regulatory protein)
- COMP (cartilage oligomeric matrix protein)
- KRT14 (keratin 14)
- CD24 (CD24 molecule)
- KRT6B (keratin 6B)
- NKX3-1 (NK3 homeobox 1)
- THBS2 (thrombospondin 2)
- ACSL1 (acyl-CoA synthetase long chain family member 1)
- MMP2 (matrix metallopeptidase 2)
- GJA1 (gap junction protein alpha 1)
- CADM1 (cell adhesion molecule 1)
- MKNK1 (MAPK interacting serine/threonine kinase 1)
- CD74 (CD74 molecule)
- WNT5A (Wnt family member 5A)
- S100A8 (S100 calcium binding protein A8)
- AK4 (adenylate kinase 4)
- DDIT4 (DNA damage inducible transcript 4)
- HLA-DRB1 (major histocompatibility complex, class II, DR beta 1)
- BASP1 (brain abundant membrane attached signal protein 1)
- SNX7 (sorting nexin 7)
- EZR (ezrin)
- DCN (decorin)
- HLA-DPA1 (major histocompatibility complex, class II, DP alpha 1)
- PTGIS (prostaglandin I2 synthase)
- ZNF395 (zinc finger protein 395)
- XIST (X inactive specific transcript)
- TNNT1 (troponin T1, slow skeletal type)
- EREG (epiregulin)
- TAGLN (transgelin)
- SERPINB2 (serpin family B member 2)
- IGHM (immunoglobulin heavy constant mu)
- GALNT3 (polypeptide N-acetylgalactosaminyltransferase 3)
- DPYSL3 (dihydropyrimidinase like 3)
- KLK5 (kallikrein related peptidase 5)
- ENPP2 (ectonucleotide pyrophosphatase/phosphodiesterase 2)
- FASN (fatty acid synthase)
- ADGRL2 (adhesion G protein-coupled receptor L2)
- IPO13 (importin 13)
- BICC1 (BicC family RNA binding protein 1)
- SULF1 (sulfatase 1)
- CSTA (cystatin A)
- TENT4A (terminal nucleotidyltransferase 4A)
- HLA-DPB1 (major histocompatibility complex, class II, DP beta 1)
- TMEM47 (transmembrane protein 47)
- HMGCS2 (3-hydroxy-3-methylglutaryl-CoA synthase 2)
- KRT17 (keratin 17)
